# MANBA

Organism: Homo sapiens
Source: Enrichr library LINCS L1000 CRISPR KO Consensus Sigs
Set type: genes differentially expressed after knockdown, knockout, mutation or overexpression of the named gene
Resource: https://maayanlab.cloud/sigcom-lincs/#/Download

Up-regulated or higher (246):
BCHE, NAP1L2, NGFR, PDLIM3, CPM, ALDH1A2, FGL1, PRKAR2B, CLCA2, TARDBP, SCG5, PCNX4, NID1, PIK3R1, TUBB2A, SMYD3, HOPX, CSPG5, DNAAF2, LGALS1, MAF, NUCKS1, MPHOSPH9, PEG3, CTH,
AGPAT5, TUBA1A, FCGBP, SELENOP, DCK, GAS2, HMGCS1, NR2F2, FNBP1, CNTNAP2, SPARCL1, PFN1, SRPX, PVALB, TSPYL5, PTP4A2, RPS6KA5, PACRG, NR2F1, PEG10, PIMREG, HEY1, APOBEC3B, PRDX2, NBPF10,
BASP1, NEFH, CALML5, THAP11, POU2AF1, DCLK1, RPS4Y1, TBX3, KANK2, DDX3Y, F12, SLIT2, CEP70, REEP1, ZBED8, GEM, SQLE, HMGB3, HSBP1, BEX1, CLEC11A, ANXA6, NVL, CYP4B1, INSIG1,
PSD3, KIF3A, NFATC3, PDGFRL, BRCA1, ESR1, TMEM255A, PRR15L, GNG3, APOD, POLE2, CAPZB, AR, AKR7A2, BPIFA1, CHP2, EIF1AY, RFC5, TMEM38B, ARG2, PAQR3, SCGB2A2, AKAP8, SPRY2, PDGFRA,
CALCA, DEGS1, SLC17A6, APMAP, SERPINF1, SHOX2, HSPA4L, RET, CDH1, WASHC4, MTMR9, OLFM1, ISCU, NUTF2, RNF167, FBXO28, MPHOSPH6, RSBN1, KCNN2, MLPH, IRX5, TMX4, PRSS12, GRAMD1C, RAB13,
SPRED2, TMEM131L, GAMT, SYNGR3, DPYSL2, TUBB2B, CCND2, ZBED1, HNRNPA3, PLAC8, ARL6IP5, CDC20, WDR26, TMEM158, EIF4E, DLK1, SOX11, PACSIN2, PLAT, RPA3, MMP9, RELN, ZCCHC14, MAOA, COL4A5,
PCYOX1L, ABCB1, CD320, EEF1A2, GCG, HMGN5, STUB1, COL4A3, SVIL, CR2, ELOVL5, FAM216A, FOXA1, XPO7, CHIC2, FASN, USP9Y, PTN, MAP9, PSRC1, ANPEP, GNG12, LDOC1, DNMT3B, S100A7,
SUB1, KDM5D, GAPDH, CCL19, CXCL13, CXCL14, ADAM23, ARHGAP44, RAP2C, ADORA2B, VIM, CCL21, ZFP36L1, YBX3, MATN2, KIF1A, SYBU, CXCL12, SUCLG2, HLA-DQA1, TFF3, SSX2IP, GPX3, NETO2, TNKS,
CDKN1B, PBX3, CLGN, PANK3, POLR3G, PRPF4, CRABP2, TMT1A, GLOD4, DBI, PIKFYVE, SLC16A6, TBL1X, DENND2A, NPC2, NEFM, MARCKSL1, MLF1, NEIL3, FADS2, TIMM22, NAALAD2, EMP2, GNAL, SIKE1,
FGF13, GNAS, PROM1, KLHL23, ELOVL2, CDC7, FUS, SNCA, IGF2BP3, BPHL, STK26, METRN, TBC1D9, DLX2, SEMA4C, NAV2, KRT5, ADH1C, GAL, CD99, TFPI

Down-regulated or lower (242):
GJB3, MECOM, POLD4, IL32, ABHD4, DSG3, MET, SERPINB5, LASP1, PALM, NMI, CALB1, PXDC1, FSTL3, ETHE1, CDIPT, DAPK1, ID4, REXO2, ADM, RBM34, PFKFB3, ITGA3, HBD, RGS10,
SLC2A5, KLK8, TXNL1, SLC7A7, IRF1, SULT1C2, CTSS, BCL2A1, STC2, TGFBR2, GCNT3, SLC31A2, IDO1, KRT7, AKR1C3, SLC2A1, PLOD2, TRIM22, PTGIS, C1GALT1, SERPINA1, ISG20, CLIC3, ITGA6, AQP1,
OSBPL10, NEBL, RCAN1, TNFRSF12A, CXCL11, GSTP1, LY96, CCND1, SLPI, MT1H, ZDHHC6, RBP4, NRCAM, TM4SF1, SLC1A5, EPCAM, DEPTOR, FBP1, MT1G, PTK2, CD2AP, TNFSF10, ZNF586, IRF4, CRYAB,
NNMT, MDFIC, EVI2A, CDCA4, TP53I3, TNS3, PMEPA1, KLK6, COL5A1, ABCC1, ZNF91, NPR3, KLK11, PTGS2, PLIN2, GPI, TPBG, CDA, DKK1, FBN1, BHLHE41, HERPUD1, EPHA2, ADAM12, GALNT12,
RGCC, ADA2, ATP10A, PRSS21, SCEL, MYRF, AK4, ZFAND5, RABAC1, HSPB7, TFF2, TNFAIP2, OPTN, INHBB, CTSZ, TCIRG1, IL16, AREG, MACF1, RRAGA, NOX4, LAMP3, GBP1, COG7, CEACAM1,
CAPG, ANXA3, CADM1, RELB, GPRC5A, SPINT2, IVNS1ABP, SAMD9, BGN, KCNN4, CA2, HPGDS, FXYD5, GATA6, FOLR1, CXCL5, MYOF, P3H2, GPX2, LOX, KLF9, MMP7, SMC1A, PDZK1IP1, IFIT3,
ALDH1A1, KANK1, TLK2, FOSB, TPM2, EPS8L2, GRAMD2B, ABLIM1, MNDA, MME, AMIGO2, CA9, RAB11FIP1, BCL2L1, RRAS, MSR1, MALL, CEMIP, HAPLN1, RRS1, MICAL2, NEDD9, TRH, IL15RA, COMP,
GJA1, SOCS1, OAS3, EDN1, RNF128, MAL, GALNT3, STXBP2, COL11A1, COL4A1, ANXA1, CAV1, RTP4, JUNB, DENND4C, ERAP2, DAB2, WDR7, KLF7, ITGB4, EIF2S3, RHOD, ZNF665, VSIG4, BICC1,
TNFRSF11B, NPAS2, GIMAP4, SULF1, VEGFC, LTBP2, SLC17A3, TPD52L1, RGS13, CLEC2B, EMX2, INHBA, CAV2, IFI44, PLAUR, CDH13, SOX9, CHST15, SERPINB1, ALDH7A1, RHOBTB3, KLK10, SLC39A14, FCN3, TMEM204,
DNAJA3, SLC1A3, ACTN1, SIK1, CHAC1, ALCAM, OFD1, MVP, CASP10, GYPC, SIRPA, TRIM44, HMGCS2, SH3TC1, CXCL10, TFRC, TGM2
